Compound: aminophylline
Species: Homo sapiens
Database: DSigDB
Evidence: expression signature from Connectivity Map microarrays

Down in HL60 cells (1):
- RBPMS (RNA binding protein, mRNA processing factor)

Up in MCF7 cells (1):
EGR3
